Organism: Homo sapiens
Source: Harmonizome dataset LINCS L1000 CMAP Signatures of Differentially Expressed Genes for Small Molecules
Set type: small molecule perturbation
Association: gene-small molecule associations by differential expression of gene following small molecule perturbation
Measurement: gene expression by L1000 assay

Increased expression (47):
UGDH PPP3CA CD55 CHIC2 SLC1A1 ASNS PRDX2 EIF1AY CTH CHAC1 TPD52L1 1060P11.3 HSP90B1 HMOX1 EIF5A NKX3-1 LSR HSPA6 HES1 ASS1 XBP1 SEC24D NIBAN1 TIPARP CYB561
AGR2 CCNG2 CNPY3 DNAJB9 NUPR1 ADD3 DDX3Y COCH FAM13A CD52 KDM5D HYOU1 PGGHG DDIT3 SLC7A11 CEP15 MID1IP1 GATA3 RPS11 DSP HSPA5 HGF

Decreased expression (29):
- HOXB6 (homeobox B6)
- LOXL2 (lysyl oxidase like 2)
- CRABP2 (cellular retinoic acid binding protein 2)
- PEG10 (paternally expressed 10)
- FABP4 (fatty acid binding protein 4)
- COL15A1 (collagen type XV alpha 1 chain)
- SPARCL1 (SPARC like 1)
- COL4A2 (collagen type IV alpha 2 chain)
- LAMP1 (lysosome associated membrane protein 1)
- CTSG (cathepsin G)
- CCND1 (cyclin D1)
- CDCA4 (cell division cycle associated 4)
- STMN1 (stathmin 1)
- GZMB (granzyme B)
- PALMD (palmdelphin)
- SRSF7 (serine and arginine rich splicing factor 7)
- HOXA5 (homeobox A5)
- CAV1 (caveolin 1)
- RGS2 (regulator of G protein signaling 2)
- ADARB1 (adenosine deaminase RNA specific B1)
- DRAM1 (DNA damage regulated autophagy modulator 1)
- COL4A1 (collagen type IV alpha 1 chain)
- PON2 (paraoxonase 2)
- XIST (X inactive specific transcript)
- FJX1 (four-jointed box kinase 1)
- MYOF (myoferlin)
- PLK1 (polo like kinase 1)
- SFRP1 (secreted frizzled related protein 1)
- KIF20A (kinesin family member 20A)

Gene list: BRD-K20755323_-666_HCC515_6.0_h_40.0_um
